Organism: Homo sapiens
Source: Enrichr library RNAseq Automatic GEO Signatures Human
Set type: genes differentially expressed between conditions of a GEO RNA-seq study

Up-regulated or higher (250):
POLR3K, SYT16, NDUFA6, TRMT61B, RTCB, SOX7, TTC1, CD24, ZRANB2, PUS3, ZNF417, MANF, GCNT4, OTUD7B, TAF7, ZNF525, ZNF407, ZNF79, NCOA5, ZNF165, TCOF1, SDR42E1, MRM2, SLX1A, COPS9,
COX20, GON7, UBE2SP2, YTHDF2, TP53RK, MGME1, LRIG3, GORASP1, CAPN7, LIAT1, KRI1, MYD88, EIF4A3, AC255361.1, ANKRD12, BICRAL, SYNJ2BP-COX16, RRS1, SNRNP35, RBMX2, CDK2, TSPYL5, SLC12A6, EMC4, MTERF1,
MPI, HNRNPR, PRPF38A, ZNF649, DCLRE1B, RP9, PPM1D, FANCL, ZNF772, SNW1, ITGB3BP, ZNF70, KITLG, RNF111, FAM111B, BAG4, DRC8, IST1, FHDC1, ZNF827, GMEB1, ZNF264, PRC1, CUL3, SUPT6H,
PA2G4, GPATCH4, MAGEA3, MYNN, GPATCH2, SFR1, ZNF468, EEF2KMT, EXOG, TP73, IFT22, TERF1, GTF2H4, ZBTB17, SART3, ZNF490, ZNF700, MTERF4, TRMO, YY1AP1, SNRPD1, MTCL1, MARS2, DSC2, ARK2N,
CSTF2T, TMEM186, GPRIN1, ARL4C, TBC1D12, HBS1L, UHRF1, MRPL16, PHF23, ZNF668, CRYBB2P1, EXOSC3, MAGEA1, HSCB, SOX4, TSTD2, ZNF813, SIX1, TUT1, MLH3, PSG5, EED, EMC7, FKBPL, ZNG1F,
RDH14, TARDBP, SPATA33, HASPIN, TYMS, ZNF227, MARVELD2, SMDT1, TAF3, IRX5, FIGN, IL6R, LENG1, CHCHD1, EIF3A, UTP11, SUMO2, SPTY2D1, ZNF622, RMDN3, SURF2, PPIE, HSPB8, ZNF8, FKBP2,
HNRNPF, ATG3, C11orf98, MLX, E2F8, TOP3A, ALG2, SCGB3A2, ACBD3, TAMM41, MAP3K10, SOCS5, ZNF45, SMIM7, NCK1, ZNF84, UPF2, MORF4L2, TERF2IP, KIDINS220, MED29, TCTN2, ZNF845, AEBP2, BARD1,
ZNF576, ZNF134, RHOB, SIL1, ZNF776, FIP1L1, CCDC34, MLKL, SPRTN, POLR2J2, KRT10, RP4-583P15.15, PHAX, SAFB2, ZNF416, RCOR1, ZSCAN9, ZNF530, HDIP1, ERVK3-1, RPL36AL, ITFG2, C5orf63, ZNF81, EID2,
ZNF549, CMC1, CHD8, WDR53, KIAA0753, EPN2, KLHL26, TEFM, RSF1, RAB30, SON, PDPK2P, POC1B-GALNT4, CRTC1, SRSF4, ENY2, GGNBP2, ZCCHC10, SELENOK, TMEM67, TXNL4B, ZSCAN16, GEMIN2, ZWINT, CHAF1A,
KIAA1671, PABPN1, FEN1, ZNF28, MRPS30, FZD5, GPATCH8, PPWD1, CDYL, ENTPD5, MSH6, EXO5, ISY1, PAK1IP1, SNIP1, BAG5, ZNF620, TATDN3, TIMM8A, AGAP5, CGN, NOP56, ZNF627, CDC37L1, ZNF324B

Down-regulated or lower (250):
ZNF487, ARHGEF2, PRKCD, OPN3, PREX1, CUEDC2, AKNA, GARS1, PYGB, PAIP2, EVL, RP11-231C14.4, COX7A2L, SH3TC2, CTSZ, DYSF, ANAPC1, UBAP2, ADA, PAQR5, CDK2AP1, ZNF767P, COL4A1, SLC71A1, KCTD15,
UBL3, AKR1C2, APOL6, MTMR3, SLC1A3, ZNG1C, CERCAM, TOM1L1, TRIM16L, CDCA7L, UCHL1, TUBE1, WEE1, GRB10, ALDH3A1, IFT52, CEACAM6, NR2C2, THEM4, INPP5B, EPS8, L1CAM, ANKRD10, PER3, GLUL,
TMOD1, RP11-762I7.5, WDR11, MAP2, ACSF2, FDFT1, CAT, TANK, NUP210, PSAT1, RP11-1212A22.4, GSTM4, ABCA3, FAM193A, VDAC1, DUSP9, ERMAP, S100P, SLC6A9, SOS2, FUT1, TBL1X, PROCR, ETV5, CAPG,
DGKQ, PGD, ULK2, NINJ1, SGPL1, B3GALNT2, CDC42BPB, PRKAR2B, GPR158, UFC1, RP11-313P13.4, VLDLR, FKBP11, NDRG1, FUT3, FHIP2A, PRDX1, CBS, TGIF1, GTF2IP20, SERPINE2, CD82, RPL4, ZCCHC24, UNKL,
NPIPA1, SEMA5A, USP39, COQ8A, ABHD17C, ENO3, GLS, PRDX6, POPDC3, PABPC1L, GLOD4, ABCA4, SMARCB1, KIF3C, TTC22, AP003419.11, PDCD4, CFAP410, DHX58, ASNS, ZFAND5, KATNB1, MDGA1, UBXN2B, HERPUD1,
USP25, HKDC1, CHKB, PCTP, CRELD1, AACS, ARHGEF9, CSAG3, AC005336.4, MT-CO2, SH2B3, PRSS8, AKR1C1, EIF3F, HGSNAT, NGLY1, AARS1, SLC1A4, RP11-443P15.2, SRGN, EHBP1L1, MARCHF1, PROSER1, SYNE3, PLEKHG5,
PCED1B, LCN2, DDIT4, CORO2A, DENND1A, SHISA4, STX16, YKT6, TTLL4, GGPS1, STK16, MPP3, SH3BP2, B4GALT5, GABBR2, EIF4EBP1, KIAA0319, SSH1, PDE4D, AADAC, GPR137B, ATOSB, CNGB1, STRIP1, LRRFIP1P1,
RP11-366M4.11, STAG3L5P, CYP4F11, KRT6A, IARS1, CCNL2, SPTLC2, EGLN3, FOXQ1, TNFSF15, TXNRD3, EML2, LIMCH1, PIGV, GPT2, C1orf226, PTPRG, TPBG, LMO4, NAGA, XPOT, ASS1, VPS35L, OSBPL2, PHGDH,
WWC3, WNT5A, GSTM1, FAM110C, SEL1L3, ADGRE2, SLC16A4, UBASH3B, H6PD, ATG14, PTPN3, ABTB3, GAS6, PRMT2, PDXDC2P, MOCOS, DNASE2, SLC6A6, ID1, RRAGA, ABCC3, DCAF8, DNPEP, CEP120, TMEM268,
SLC1A5, PRKRA, PCK2, PLEKHA6, FNBP1, MMAB, PIP4P2, JDP2, PTTG1IP, CANT1, PIKFYVE, RUSF1, FHOD3, NAMPTP1, CPT2, MIOS, MTMR4, PPP6R2, ANKH, ABHD4, CORO7, SLC7A11, ANKRD36B, TRIB3, COL16A1

Gene set: Molecular Isrib Asparagine Deprivation GSE126232 1
Study: GSE126232
